# Rtpcr primer sequences used, PMC5132289 (Table1)

Organism: Homo sapiens
Source: Enrichr library Table Mining of CRISPR Studies
Set type: hits from tables of published CRISPR screens

Genes (15):
- BGN (biglycan)
- CCL21 (C-C motif chemokine ligand 21)
- CEBPA (CCAAT enhancer binding protein alpha)
- COL1A1 (collagen type I alpha 1 chain)
- COL5A2 (collagen type V alpha 2 chain)
- CXCL10 (C-X-C motif chemokine ligand 10)
- CXCL12 (C-X-C motif chemokine ligand 12)
- CXCL13 (C-X-C motif chemokine ligand 13)
- DCN (decorin)
- FAP (fibroblast activation protein alpha)
- FMOD (fibromodulin)
- FN1 (fibronectin 1)
- GAPDH (glyceraldehyde-3-phosphate dehydrogenase)
- LTBR (lymphotoxin beta receptor)
- SPARC (secreted protein acidic and cysteine rich)

Study: PMC5132289
